# linc1631 experiment 180

Organism: Mus musculus
Source: LncRNA2Target, expression changes after lncRNA knockdown or overexpression

Genes that go up (1316):
0610030E20Rik, 1110038B12Rik, 1500009L16Rik, 1600014C23Rik, 1700031C06Rik, 2010004M13Rik, 2200002D01Rik, 2210011G09Rik, 2310010J17Rik, 2310022A10Rik, 2610036A22Rik, 2610528J11Rik, 2810449D17Rik, 2900093K20Rik, 3110073H01Rik, 4930503L19Rik, 5830454E08Rik, 6030499A19Rik, 9430079G20Rik, A2m, Aamdc, Aard, Aars2, Aasdh, Abca3,
Abca7, Abcd4, Abcg1, Abhd6, Ablim2, Abraxas2, Acaa2, Acan, Ackr3, Ackr4, Aco2, Acot1, Acot13, Acot8, Acp5, Acp6, Acss2, Acta1, Actr3b, Acvr1b, Adam19, Adamts4, Adck1, Adgre5, Adrb2,
Adss1, Afap1, Afap1l1, Afap1l2, Agbl5, Agfg1, Agfg2, Agpat1, Agpat4, Ahcyl2, AI426330, AI597479, AI661453, Aifm2, Aimp1, Ak4, Ak8, Akap5, Akr1e1, Aldh1b1, Aldh1l1, Aldh3a2, Aldh4a1, Aldh6a1, Alox5,
Alpl, Amdhd2, Amn1, Amph, Anapc7, Angel1, Ankle2, Ankrd1, Ankrd28, Ankrd37, Anks1, Anln, Anp32a, Anpep, Antxrl, Anxa2, Anxa3, Anxa8, Ap1s2, Ap2b1, Ap3s2, Apaf1, Apba2, Aplp1, Apobec1,
Appl2, Aqp3, Araf, Arfgap3, Arfgef1, Arhgap10, Arhgap12, Arhgap23, Arhgap29, Arhgef15, Arhgef39, Arhgef4, Arl13b, Arl8a, Arl8b, Arrdc2, Arrdc4, Arsg, Arsi, Art5, Arvcf, As3mt, Asb1, Asb8, Ash2l,
Asnsd1, Aspg, Asrgl1, Ass1, Atg10, Atg12, Atg14, Atl1, Atmin, Atp1a3, Atp1b2, Atp2c2, Atp6v0a4, Atp6v0b, Atp6v0d1, Atp6v1a, Atp6v1g1, Atp7a, Atp9a, Atxn10, Atxn3, AU018091, AU022252, AU040320, Auh,
Aurkc, B230219D22Rik, B230311B06Rik, B3gnt5, B4galt6, Babam2, Bahd1, Baz1a, Bbip1, Bbs9, BC023202, BC026762, BC052040, Bcar3, Bcas1, Bcl2l2, Bcl6, Bend6, Best2, Bhlha15, Bicral, Blcap, Blnk, Bloc1s2, Bmf,
Bmp4, Bmp7, Bmp8a, Bmp8b, Bmpr1b, Bnip3l, Brd10, Bri3, Brwd1, Bsdc1, Bst1, Btbd1, Btg2, Btg3, Bub1b, C030034I22Rik, C130073F10Rik, C1qtnf12, C1qtnf6, C2, C2cd5, C330018D20Rik, Ca5b, Cacnb3, Cadm1,
Calm3, Caly, Camk1d, Camk2n1, Camta1, Capns1, Caprin2, Casp6, Casp9, Casz1, Cbfa2t2, Ccdc141, Ccdc28a, Ccdc43, Ccdc61, Ccdc68, Ccdc88b, Ccnd3, Ccng2, Ccni, Ccnk, Ccnq, Ccp110, Ccpg1, Ccsap,
Cd151, Cd164, Cd1d1, Cd55, Cd6, Cd68, Cda, Cdc25b, Cdca2, Cdca3, Cdcp1, Cdk19, Cdk20, Cdk5rap1, Cdkn2d, Cdon, Cds2, Cdt1, Cdx1, Cdyl2, Cebpzos, Cep43, Cep57l1, Cep72, Cerk,
Cfap263, Cfap91, Chchd5, Chkb, Chmp7, Chst12, Ciao2a, Ciao2b, Cic, Cidea, Cish, Cited2, Ckap2l, Cks2, Clcn5, Clic4, Clmb, Cln5, Cln6, Cln8, Clstn1, Clu, Clvs2, Cmc2, Cmip,
Cnga2, Cnih4, Cnn2, Cnnm2, Cnot4, Cnot6l, Cnppd1, Cnst, Cog6, Col13a1, Coq8a, Cotl1, Cox11, Cox18, Cox7a1, Cpeb4, Cpn1, Cpne5, Cpne7, Cpne8, Cpne9, Cpped1, Cpt1a, Crbn, Creb3l3,
Crlf2, Crnde, Crtac1, Cryab, Crybb3, Cryga, Cryz, Cryzl2, Csn3, Csnk1a1, Csnk1e, Csrnp2, Csrp2, Cstb, Ctc1, Ctdsp2, Ctdspl, Ctdspl2, Ctnnal1, Ctsa, Ctsc, Ctsd, Ctsw, Cutc, Cxcl11,
Cyb561a3, Cyct, Cyld, Cyp26b1, Cyp2j9, Cyp2s1, D130020L05Rik, D19Ertd409e, D1Pas1, D430019H16Rik, Dact2, Dag1, Dagla, Dand5, Dap3, Dcaf12l1, Dcaf4, Dcp1b, Ddit3, Ddrgk1, Defa1, Defa23, Dele1, Dennd2c, Dennd4b,
Des, Dgkd, Dhh, Dhrs7, Dhtkd1, Dipk1a, Dkkl1, Dlg1, Dmrt1, Dmrtc2, Dnah2, Dnai1, Dnajc4, Dner, Dock5, Dock6, Drc3, Dsc2, Dscaml1, Dtna, Dubr, Dus2, Dusp1, Dusp22, Dusp9,
Dynlt2b, E2f2, Echdc2, Efcab14, Efhc2, Efna5, Efnb3, Efr3a, Egfr, Eif4a2, Elmod2, Elovl2, Eml2, Eno2, Enpp4, Epha4, Ephb2, Ephb3, Epn2, Eps8l2, Erlin1, Ero1b, Erp44, Espn, Esx1,
Etfdh, Etnk1, Etnk2, Exd1, F3, F5, Fabp3, Fahd1, Fam111a, Fam114a2, Fam181b, Fam221a, Fam234a, Fam234b, Fam241a, Fam241b, Fam81a, Fam89a, Fbxl12, Fbxl3, Fbxo2, Fbxo21, Fbxo25, Fbxo27, Fbxo31,
Fcho2, Fchsd1, Fdxr, Fermt2, Fez2, Fgd5, Fgd6, Fgfbp1, Fgfr4, Fgg, Fhip1b, Fhl2, Ficd, Fkbp1b, Fktn, Fmc1, Fmn1, Fn3k, Fndc1, Fndc3a, Fnip1, Fos, Foxj3, Foxn3, Foxo1,
Foxo6, Fra10ac1, Frmpd1, Fsd1l, Fxr1, Gabbr1, Gadd45a, Gadd45b, Galnt14, Galnt2, Galnt7, Galt, Ganc, Gap43, Gata3, Gbp9, Gcdh, Gcnt1, Gdf15, Gdpd1, Gdpd5, Ggta1, Gipc2, Gjb3, Gjb5,
Glod4, Glod5, Gls2, Gm1943, Gm19905, Gm527, Gm5589, Gm7789, Gm9182, Gm9292, Gnb1l, Gng13, Gng2, Golm1, Got1, Got1l1, Gpat3, Gpr101, Gpr146, Gpr160, Gpr19, Gprasp1, Gprasp2, Gprc5a, Gpx4,
Gramd1a, Gramd4, Grik4, Grip1, Gstm1, Gstm3, Gstm4, Gsto2, Gstp1, Gstt3, Gtf2a1l, Gtf3c1, Gtsf1, Guca1a, Gulo, Gzmm, Hacd2, Hadh, Hcfc1r1, Hdac11, Hdac6, Hebp1, Heca, Hectd2, Hexa,
Hexb, Hexim2, Hhex, Hic2, Higd2a, Hilpda, Hint2, Hk1, Hmbs, Hmmr, Hmx1, Hnrnph3, Hpcal1, Hpn, Hs1bp3, Hs3st1, Hs3st3b1, Hs6st1, Hsbp1, Hscb, Hsdl1, Hsf5, Hsh2d, Hspb2, Htra1,
Icam1, Icosl, Ido2, Idua, Ifi30, Ifnlr1, Ift25, Igfbp6, Igsf21, Igsf3, Ikzf2, Ildr1, Immp2l, Inava, Inpp5a, Inpp5d, Insig2, Insl6, Ip6k2, Irak2, Isoc1, Itga11, Itga3, Itga5, Itga6,
Itgae, Itgb3, Itgb4, Itgb7, Jag2, Jkamp, Jph2, Jsrp1, Kank1, Kansl1l, Katna1, Kazn, Kcmf1, Kcnj4, Kcnk6, Kcnn2, Kcnn4, Kcns3, Kctd15, Kctd7, Kdelr3, Kdm4b, Kdm7a, Kdsr, Kif18b,
Kif1c, Kif23, Kif26a, Kif2c, Kif4, Kifap3, Klc4, Klf15, Klf3, Klhdc7a, Klhl13, Klhl2, Klhl20, Klhl30, Klk8, Krt20, Krt7, Lag3, Lamc2, Lancl1, Laptm4b, Lasp1, Lcorl, Ldhc, Lemd1,
Letmd1, Limk2, Lims2, Lin52, Lipo3, Llgl2, Lmod1, Lonrf1, Loxl2, Lpar2, Lpcat2, Lpgat1, Lpin1, Lrba, Lrp4, Lrrc2, Lrrc31, Lrrc42, Lrrc51, Lrrc75a, Lrriq4, Lsm14b, Lsp1, Ltb4r1, Lum,
Lyrm9, M1ap, Mab21l4, Macroh2a1, Macroh2a3, Mad2l2, Magea9, Mageb16, Mageb4, Mall, Malsu1, Map3k1, Map3k4, Map3k6, Map4, Map4k1, Map7, Mapkapk3, Mapt, Marf1, Masp2, Mb, Mbd6, Mbp, Mbtps1,
Mcam, Mcl1, Mcm3ap, Mcoln1, Mcph1, Mdk, Mdm4, Meak7, Med13l, Med23, Med28, Med30, Megf6, Meiob, Meltf, Met, Mettl5, Mfge8, Mfsd6l, Mgat3, Mgll, Mgst3, Miga1, Mindy3, Miso1,
Misp, Mitf, Mkrn1, Mkrn2, Mkrn3, Mlana, Mllt3, Mmel1, Mmp9, Mmrn2, Mms19, Morn5, Mospd2, Mpc1, Mpzl2, Mreg, Mrnip, Mrpl23, Mrpl30, Mrps33, Mrrf, Msl1, Msl3l2, Msln, Mst1,
Mt2, Mtbp, Mtcp1, Mtln, Mtpn, Mtss1, Mturn, Mtus1, Mtus2, Mxra7, Mybpc2, Myh7, Myl4, Myl6b, Mylpf, Myo18a, N4bp1, Napg, Nat8f1, Ncam1, Ncbp2as2, Nceh1, Ncf1, Ndc80, Ndel1,
Ndufa1, Ndufa3, Ndufa6, Ndufb11, Ndufb3, Ndufs8, Necap1, Nedd4l, Neil2, Nek6, Nemp2, Neu1, Neurl1a, Neurl1b, Nfatc4, Nfil3, Nfkbil1, Nhlrc1, Nhlrc3, Nipsnap3b, Nkain4, Nkiras1, Nlrp4f, Nmnat3, Nol4l,
Nos1, Notch1, Notch4, Nox4, Npc2, Npnt, Nr1d1, Nrn1l, Nrsn1, Nsd2, Nsmce1, Nsmce2, Nuak1, Nuak2, Nudt13, Nudt16, Nudt4, Nup62cl, Nusap1, Nxnl2, Nxt2, Nyap1, Oaz2, Ocrl, Ogfod2,
Ogfod3, Olfm1, Ormdl1, Osbpl10, Osbpl1a, Osbpl3, Osbpl9, Otud1, Otud7b, P2rx4, P2ry6, P4ha1, Pabir2, Pabpc4, Pacc1, Padi6, Paip2b, Pak4, Papss1, Pard6b, Particl, Parvb, Pask, Pbk, Pbx4,
Pcmtd2, Pdcd4, Pdcd7, Pde4a, Pde4dip, Pde9a, Pdgfrl, Pdk4, Pdlim1, Pdlim2, Pdpn, Peg10, Pemt, Perp, Pex13, Pfdn1, Pfkfb1, Pfkfb3, Pfkm, Pfkp, Pgf, Pgrmc1, Phf1, Phf19, Phf7,
Phlda2, Phyh, Phyhip, Pi4ka, Pid1, Pierce1, Pierce2, Pigyl, Pik3cb, Pik3ip1, Pim1, Pip4k2c, Pip4p1, Pip4p2, Pisd-ps3, Pitpnc1, Piwil2, Pknox1, Pla2g10, Pla2g15, Pla2g2c, Pla2g4b, Plaat3, Plac8, Plbd1,
Plcd1, Pld2, Plek2, Plekha2, Plekha7, Plekhb2, Plekhd1, Plekhg3, Plet1, Plin2, Plk2, Plod1, Plod2, Plpbp, Plpp5, Plppr3, Plscr1, Pmp22, Pnkd, Pnrc1, Polh, Poli, Polk, Polr1c, Polr1has,
Pot1a, Ppfia4, Ppfibp2, Ppm1j, Ppm1k, Ppp2r5a, Ppp2r5c, Ppp3cc, Pramel13, Prcp, Prdm16, Prelid2, Prex1, Prickle3, Prim1, Prkaa2, Prkci, Prkcz, Prmt8, Prnd, Prnp, Proser2, Prr13, Prr36, Prss36,
Prss50, Prtg, Psmg4, Ptgr2, Pttg1ip, Pvr, Pxn, Pygl, Pyurf, Rab10, Rab11a, Rab11fip1, Rab14, Rab3b, Rab3il1, Rab3ip, Rab6b, Rabep1, Rabggtb, Rad17, Rad54b, Rad9a, Ralgds, Ranbp9, Rap1gds1,
Rap2a, Rasgef1a, Rasgrp4, Rasl11b, Rassf6, Rassf8, Raver2, Rbks, Rbl1, Rbm47, Rcan3, Rcsd1, Rdh10, Rdh5, Rec114, Rec8, Rell1, Retreg2, Rffl, Rgcc, Rgl3, Rgs14, Rhbdf2, Rhd, Rhobtb2,
Rhou, Rhox13, Rhox5, Rhox6, Rhox9, Rhpn2, Rlig1, Rmnd5b, Rnf128, Rnf141, Rnf17, Rnf2, Rnf216, Rnf43, Rngtt, Rpap2, Rpl22, Rpl27a, Rpl36, Rpl39l, Rpusd4, Rras2, Rrm2b, Rsbn1l, Rsrp1,
Rtkn2, Rubcn, Rusc2, Rybp, Ryr1, S100a13, Samd5, Samd8, Saraf, Saxo6, Sbno2, Scaper, Scarb1, Sccpdh, Scn3b, Scrn3, Sct, Sdhaf4, Sec62, Selenbp1, Selenbp2, Selenoi, Selplg, Sema4b, Sema4g,
Senp7, Septin2, Septin4, Serac1, Serinc2, Serp2, Serping1, Setd3, Sf3b1, Sf3b3, Sfmbt2, Sft2d3, Sfxn1, Sgce, Sgms1, Sgo2a, Sgpl1, Sgsm1, Sh3bp1, Sh3gl3, Sh3rf2, Sh3tc1, Shisa8, Shpk, Siae,
Sigirr, Sik1, Sipa1l2, Sirt3, Ska1, Skap2, Slc11a1, Slc12a4, Slc12a8, Slc16a6, Slc22a23, Slc25a19, Slc25a30, Slc25a36, Slc26a11, Slc2a5, Slc31a1, Slc35c1, Slc37a4, Slc38a4, Slc38a9, Slc39a11, Slc39a4, Slc43a1, Slc4a9,
Slc67a1, Slc8b1, Slco4a1, Slx1b, Slx4, Smagp, Smc1b, Smc4, Smtnl2, Smyd3, Snap29, Snapc1, Snrnp48, Sntb2, Snx1, Snx16, Snx25, Snx27, Snx29, Snx30, Sohlh2, Sorbs1, Sord, Sowahb, Sox15,
Sox2, Spa17, Spaca7, Spast, Spc25, Spdl1, Spin4, Spink2, Spon2, Spsb1, Sptlc2, Srcin1, Srebf2, Srgap2, Sri, Srp14, Srp72, Srsf12, Ssh2, Ssr1, St3gal3, St3gal5, St6galnac6, Stac2, Stac3,
Stag3, Stam2, Stat2, Stat6, Steap1, Stmp1, Stom, Stoml1, Stra8, Stx12, Stx8, Sucla2, Suclg2, Suco, Sult5a1, Sult6b1, Sun1, Suox, Susd4, Sv2a, Svop, Sycp3, Syde2, Syngr4, Synm,
Tbc1d13, Tbc1d22a, Tbl2, Tbx6, Tcl1, Tcp11, Tef, Tekt1, Tep1, Tescl, Tesmin, Tex101, Tex19.2, Tex2, Tfap2c, Tfr2, Tfrc, Tgds, Tgfa, Tgm2, Tigd2, Timm17b, Timm44, Tinagl1, Tiparp,
Tjap1, Tlcd3a, Tle6, Tlr2, Tm2d1, Tm2d3, Tm7sf3, Tmcc2, Tmcc3, Tmem106c, Tmem130, Tmem135, Tmem144, Tmem161a, Tmem161b, Tmem191, Tmem201, Tmem213, Tmem230, Tmem263, Tmem268, Tmem37, Tmem38a, Tmem39a, Tmem51,
Tmem60, Tmem87b, Tmem9, Tmem98, Tmie, Tmod3, Tmprss5, Tmsb15l, Tmtc4, Tmx1, Tnfaip3, Tnfrsf25, Tnfsfm13, Tnnc1, Tnni2, Tox4, Tpd52, Tpk1, Tpm1, Traf3ip2, Tram2, Trap1a, Trappc8, Trim32, Trim63,
Trpv4, Tsc22d1, Tsen54, Tspan13, Tspan14, Tspan9, Ttc38, Ttc7b, Ttc9c, Tut4, Txnip, Ube2e2, Ube2h, Ube2t, Uchl1, Ucp2, Uevld, Ufsp2, Ugcg, Ulk1, Uqcc6, Uqcrb, Ush1c, Usp12, Usp46,
Usp49, Vangl1, Vat1, Vav2, Vcpkmt, Vegfa, Vezf1, Vgll4, Vill, Vmac, Vmn2r29, Vnn1, Vpreb1a, Vrk3, Vsir, Vstm5, Wdr35, Wdr37, Wdr54, Wdr70, Wfdc2, Whamm, Whrn, Wnk1, Wnt9a,
Wt1, Wtip, Wwp1, Xlr4b, Yipf4, Yod1, Zap70, Zbtb10, Zbtb17, Zbtb18, Zbtb34, Zbtb43, Zc2hc1a, Zc3h6, Zc3h7a, Zc3hav1l, Zdhhc2, Zdhhc21, Zdhhc9, Zfas1, Zfp383, Zfp420, Zfp607a, Zfp677, Zfp688,
Zfp773, Zfp787, Zfp800, Zfp82, Zfp948, Zfp993, Zfpm1, Zfyve21, Zkscan17, Zkscan6, Zmynd10, Znf41-ps, Zscan12, Zswim3, Zswim7, Zswim9

Genes that go down (1424):
Mgp, Ubald1, Nrn1, Ppp1r14b, Tmem254, Nasp, Hpdl, Aff3, Kbtbd2, Fem1a, Rab28, Tmed3, Parp9, Psmb8, Irf1, Ddr2, Rnf14, Timp2, Rxrb, Atp5mc3, Psma7, Tsr3, 2310011J03Rik, Slc30a5, Rrp12,
Sumo3, Spsb4, Polr2l, Plxnb1, Get1, H2-Q8, Smim10l1, Khdrbs1, H2az1, Pfn2, Inhbb, Habp4, Cd34, Anp32b, Xrcc4, Parl, Gemin4, Btf3l4, Fndc4, Eif4ebp1, Ecd, Bpgm, Psors1c2, Lnpep, H2-T13,
Nbea, Serp1, Tada1, Tusc1, Ttyh3, Tulp3, Ppp1r14c, Mettl16, Nop9, Or10h28, Pou3f1, Tbcc, Tapbp, Gpm6b, Cptp, Mterf2, Gamt, C1ra, Npr2, Dhrs4, Dnajc21, Bpnt1, Dnlz, Slc5a11, 4933417G07Rik,
Psma4, Tapbpl, Fam110d, Yars2, Coa7, Acap3, Tmed2, Ccdc167, H2-Q2, Ap3b2, Isyna1, Trmu, Bysl, Lynx1, Wars1, Itfg2, Otulin, Paxip1, Aph1b, Tdrd3, Wnt6, Ap4s1, Mfap1a, Ube2j2, Dclre1b,
Cog8, Xxylt1, Tbc1d19, Ubxn2a, Dhx15, Mthfd1l, Gba2, Smim10l2a, Rnf8, Arl2bp, Tasp1, H2-Q7, Sdc2, Ublcp1, Dnttip2, Dock11, Wipi2, Nipa2, Srsf6, Ufm1, Dmtn, Tmem121, St7, Slc16a13, Cdk12,
Cyhr1, Ercc1, H2-Q5, Tusc2, Antxr1, 4930555K19Rik, Ccdc86, Cdk4, Ggps1, Nhp2, B2m, Surf6, Hspd1, Purb, Dedd2, Ankhd1, Atp6v0a2, Ap3d1, Zswim4, Prpf4b, Aurkaip1, Pole, Nucb2, Hras, Exosc9,
Styxl2, Phospho2, Cxcl14, Gng11, Serpini1, Arglu1, Ptpn1, Gnl3, Plxdc2, Rtp4, Snurf, Cdk13, Usp18, Wdr26, Tspan12, Klhl25, Eif5b, Timp3, Ifi204, Tprg1l, Slc30a4, Nif3l1, Rtl8b, Ubl3, Bcat1,
Pdgfc, Siah1b, BC003965, Ank, G3bp1, Lrrc17, G3bp2, Commd5, Hmga1, Rab4a, Ctso, Lin28b, Ccdc22, Riok2, Rc3h2, Epb41l4b, Cav1, Cbx3, Tcfl5, C030006K11Rik, Bex2, Nrcam, Rab8a, Pdcd11, Srm,
Zfp282, Sod2, Ppp6r1, Ube2d2a, Ly6a, Rnaseh2c, Adgra3, Ranbp17, Trim26, Eid1, Ube2k, Gm20027, Trappc5, Inpp5f, Trnt1, Cyb5rl, Ndor1, Elmo1, Trim39, Loxl1, Prelid3b, Ankrd40, Cdca5, BC017158, Dnajc1,
Cyb5b, Gtpbp1, Zdbf2, Ankrd49, Surf2, Cd302, Nudt19, Hnrnpu, Cc2d1b, Slc16a2, Eif3b, Srsf10, Oasl2, Toe1, Tex9, Cavin3, Rrp8, Psmc3ip, Ctdp1, Dock7, Kctd12b, Fbl, Slit2, Cnpy2, Ddx39a,
Nkx6-2, Erg28, Cfap36, Plgrkt, Tmem147, Id3, Tmem219, Eif4h, Mrpl3, Slc25a10, Lin28a, Pno1, Fam98a, Ftsj1, Xpo5, Prpf19, Cdc26, H2-K2, Larp6, 2900097C17Rik, Alyref2, Zgpat, Pam, Spp1, Trim33,
Ube2m, Appbp2, Dnajc10, Tmem119, Gid8, Polr1a, Slx9, Zmat4, Tesk1, Rdh13, Tex10, Epb41l3, Cdc42ep5, Adar, Raph1, Szrd1, Prdx2, Retsat, Psmc4, S100a16, Ddx17, Ammecr1, Rin1, Dkk3, Xpot,
Tyw2, Fbxl7, Kazald1, Fgf17, Necap2, Mob4, Kcnmb4, T, Dph3, Cplane1, Zic1, Ctsh, Cdc14b, Cdh11, Zfp566, Aldh1a2, Slc7a3, Ift74, Pcsk9, Dcaf10, Fgfrl1, Cx3cl1, Hdac1, Zxdb, Mrps16,
Casp4, Kti12, Mmachc, Bet1l, Txnl4a, Col4a1, Ttc4, Prmt6, Ly6c2, Gskip, Tmem238, Farsb, Klhdc8a, Bkgd, Rabif, Col4a2, Srgap3, Katnbl1, Farp1, Oip5os1, Alkbh4, Cop1, Ltbp1, Eif5a, Ufsp1,
Slc35f6, Phactr1, Ube2r2, Kri1, Nfix, Drg2, Odc1, Fxyd5, Zcchc12, Rab5if, Gmcl1, Gtf2ird2, Nfyc, Tsen2, Tars1, Cops8, Srsf1, Cth, Cnksr3, Rbm3, Foxc1, Eif4ebp3, Camkk1, Noc4l, Ttl,
Nol6, Agk, Nphp1, Ppat, Carmil1, Ddx23, Jagn1, Rab7, Rin2, Kdg4, Rbm4, Ranbp2, Zfp819, Ugt1a6b, Lbh, Dpm2, Nop16, Hectd1, Map3k20, Kiz, Tpcn1, Fgf8, C1qtnf5, Gpd1l, Zbed4,
Atg16l1, Pus3, Efemp2, Mul1, Hmga2, Thap12, Ric8a, Ppp1cc, Ppp4r4, Rtn2, Aida, Dpagt1, Elp1, Nopchap1, Luc7l2, Ppil3, Tspoap1, Dlst, Cenpo, Tmem45a, Zdhhc8, Zyx, Smarcad1, Cdca7, Emp1,
B4galt2, Zfp747, Triqk, Sec23b, Dbnl, Dnmt3b, Mims1, Zfx, Edem3, Fech, Thy1, Naa25, Josd2, Nop14, Mat2a, Hnrnpd, Rexo2, Serpina3g, Eif4g3, Polr2m, Fgf7, Rfc3, Nucleolin, Isg15, Hcfc1,
Efcab7, Pxylp1, Il1rl1, Urb1, Ogfr, Ccdc93, Ift27, Eif2s1, Otud6b, Rbm12, Cd44, Pnp, Septin5, Klf16, Pcna, Rrs1, Chst7, Pdlim5, Thbs2, Fzd6, Dlat, Adnp, Ctdsp1, Prrx1, Gas6,
Cacybp, Igtp, Nr2f2, Hvcn1, Pop4, Fadd, Stub1, Cad, Cd47, Arid1a, Slitrk6, Pou3f3, Rnf44, Tsen34, Smad5, Slc10a3, Nxf1, Ttc33, Fbln5, Ncln, Avl9, Idnk, Pla2g4a, Larp1, Apex2,
Plekhj1, Wdr4, B9d2, Mvb12b, Sclt1, Cdadc1, Dguok, Psmc6, Slc25a5, Myadm, Preb, Nedd8, Nom1, Dusp11, Ermard, Flna, Tmem229b, Ccl2, Pacrgl, Son, Iqce, Vcp, Usp47, Cpsf2, Wsb1,
Ppox, P3h3, Rtca, Pls3, Chrac1, Lypd6b, Gemin7, Slc27a2, Rcn1, Aatf, Lyset, Mfsd2a, Rit1, Cacfd1, Naa11, Iba57, Ankrd17, 2310009B15Rik, Exoc8, Mrps34, Nudt21, Ctf1, Sephs1, Use1, Cdk2ap1,
Ehd2, Pitpnb, Trim12a, Chrm1, Rbm4b, Pgap4, Prpf31, Enpp1, Wdr74, Mxra8, Pgp, B3gnt9, Timm8a1, Rnmt, Gtf2h2, Man2a1, Nkrf, Irak1, Ankrd27, Rtn4, Trp53rkb, Cnot11, Grwd1, Tmem140, Zscan22,
Exosc4, Trub2, Srxn1, Mcpt8, Sdhaf2, Enoph1, Dxo, Cnrip1, Mrps7, Eif1ad, Mblac1, Dhx33, Cul3, Gm6211, Uqcc5, Dtymk, Twsg1, H2-D4, Fasn, Ube2j1, Jtb, Rbck1, Tmem129, Slc9a8, Pkd1,
Penk, Thbs3, Islr, Zfp617, Ttc39a, Senp5, Mecp2, Ndufb10, Eml1, Nploc4, Mak16, Bud31, Znrd2, Hdhd3, Cdk9, Ap4m1, Acat1, 1110004F10Rik, Nfkbie, Cul1, Arl6, Loricrin, Nt5m, Mylip, Siral2,
9130008F23Rik, Sqor, Mrps18b, Cnbp, Slc39a7, Shroom2, Mpped1, Smarcd3, Rbm19, Frmd8, Ppp4r3a, Ntn1, Brix1, Tnpo1, Ttc8, Dll3, Mlec, Medag, H2-T27, Cisd2, B3galnt1, Rasip1, Zfp628, Stk16, Nop56,
Ece2, Guf1, Pmpcb, Magi1, Pdss1, Cd248, Atp10d, Ubfd1, Iws1, Nipsnap1, Strap, Dennd10, Tiam2, Tm2d2, AI987944, F2r, Nat8l, Extl2, Rab32, Slc33a2, Fam3c, H6pd, Apln, Tpm3, Slc6a15,
Wnt10a, Il17rc, Ift22, Rwdd2b, Sec22b, Zbtb8os, Ttpal, Gnai1, Cibar1, Hunk, Nol9, Stim2, Exosc1, Nr2f6, Klf8, Marcks, Cops3, Vps26b, Rab34, Pum3, Apol9b, Sim2, Rftn1, Tmem234, Gng3,
Kpna3, Lgals3bp, Coq4, Epha1, Dph1, Cdk16, Ccno, Lhfpl4, Acp2, Pes1, Elof1, Fus, Abcf2, Vps33a, Snapc5, Vash2, Prdx3, Fbf1, Pex10, Chn1, Mrpl40, Ddx20, Itgb1, Cdc16, Ltbp3,
Tceal8, Rhno1, Lox, Elp5, Srsf2, Ptp4a1, Isy1, Psmb10, Zfp608, Nmi, Sgsm2, Dalrd3, Scara3, Ndufa13, Pgd, Trir, Phc2, Srrt, Gmppb, Mpp7, Psmd14, Trps1, Knop1, Lpar4, Ptgs1,
Ahr, Psmd12, Ntmt1, Rab18, Chka, Alg13, Emg1, Lsm11, Mrm2, Fst, Ddx18, Lpp, Spink1, Tcea1, Cactin, Dlk1, Prep, Dnaaf9, Lama4, Ruvbl1, Lrsam1, Grk6, Polr1g, Pyroxd1, Armh3,
Sall2, Gvin1, Arl6ip4, Ptar1, Rragd, Hoxb7, Pusl1, Atp11a, Cbr3, Pcbp4, Psmd2, Cask, Qpctl, Fam120b, Eif1ax, Trh, Sh3kbp1, Aldh5a1, Rbmx, Ppp1ca, Ccdc50, Metap1d, Cetn2, Qtgal, Ube4a,
Krcc1, Lef1, Phf23, Capn7, Pgs1, Lss, Lamp2, Cd24a, Cavin2, Zpr1, Tmem145, Cse1l, Ofd1, Dtd2, Slc35b4, Rbbp6, Twf1, Ptrh2, Ints6, Golm2, Txndc9, Nsg1, Clip3, Naa10, Hic1,
Zfp960, Rrp1b, Parp8, Eif1a, Cradd, Lysmd2, Nsun5, Twist2, Ifi202b, Bid, Pigq, Stk24, Ppil4, Sh3bgrl2, Tyk2, Sltm, Uqcrq, Ppp1r21, Faap24, Arpc5, Mphosph10, Stx18, Cwc22, Znhit3, Pinx1,
Heatr3, Cd2bp2, Tbc1d5, Stmn2, Yipf5, Tmod2, Glrx2, Drc4, Arhgef26, Pafah1b2, Endov, Asf1a, Ttc39c, Gmps, Bcl7c, 1300002E11Rik, Vat1l, Psme2, Btbd7, Hmgn2, Cdc73, Tmem198b, Pdf, Faxc, Polr2j,
Pphln1, Sfpq, Mrc2, Prelid1, Fbxl14, Psmb4, Ppt1, Reep3, Mrpl46, Il17d, Slc39a9, Nme1, Gm6462, Cachd1, Rragb, Zc3h7b, Ncs1, Ccdc137, Cenpb, Zfp503, Rnf103, Comtd1, Ripk1, Tub, Snn,
Tsr1, Srsf5, Hoxa7, Dolk, Dennd11, Ada, Fbxo33, Rnf41, Srl, Emb, Slc39a1, Snhg14, Prmt1, Aopep, Cep41, Aggf1, Prl2c5, Col16a1, Plekhg1, Plxna3, Ctu2, Map7d3, Nin, Usp20, Scyl3,
Pim2, Extl3, Ythdf3, Nf2, Plvap, Hint1, Zfp593, Set, Adck5, Mgrn1, Ccnc, Sec63, Psma5, Tgfbi, Psmd9, Gpatch4, Zfp428, Tyms, Stk26, Homez, Eif2ak2, Aacs, Nudc, Etv5, Pcsk2,
Daxx, Slc38a1, Plekha1, Sertad4, Dpysl3, Ssrp1, Cluh, Pds5a, Gsta3, Ap3m1, Ccn5, Rnf220, Htra2, Skic2, Arhgef12, Ifi211, Tgfbr2, Nmnat1, Ddx56, Uba3, Ubqln1, Ptpmt1, St3gal2, Znhit1, Shroom1,
Hsph1, Nt5e, Hmgb1-ps7, Crnkl1, Tcerg1, Czib, Adrm1, Idi1, Cyp26a1, Irgm1, Sf3a1, Ahcy, Bop1, Eif2s3y, Las1l, Ppp2r2d, Sumo2, Atic, Ufc1, Plat, Ifi27, Eif4e2, Moap1, Cul5, Parp14,
Cipc, Dglucy, Slco3a1, Psen2, Zfp207, Antxr2, Tlcd1, Zfp764l1, Rptor, Mrpl20, Btbd10, Trmt6, Dcun1d5, Ramp2, Mrpl17, Polr1b, Tmed8, Nmd3, Arfrp1, Ptpn11, Aven, Fam193b, Tcf12, Maml1, Dcaf13,
Ube2i, Acot9, Foxd3, Usp25, Kifbp, Cplx2, Tfb2m, Pgghg, Isg20l2, Crlf1, Ddx39b, Borcs8, Phf12, Cpsf6, Ino80e, Paqr4, Slc46a3, Ubap2l, Ube2l3, Sgsh, Sanbr, Ikbkb, Chpf2, Nefh, Ttll4,
Flywch2, Arhgap35, S100a4, Dis3l, Zbtb47, Wdpcp, Stat1, Atg3, Myof, Sp5, Usp9x, Lrrc14, Wls, Wdr77, B4gat1, Wasl, Smarce1, Syncrip, Map3k7, Fam171b, Slf1, Tmem65, Qser1, Lhfp, Mrpl43,
Plagl1, Wnt8a, Rilpl2, Gfm2, Cpq, Lipt2, Trio, Ppan, Gmfb, Cdc42bpb, Ppp4r3b, Etf1, Grem1, Wdr55, Tipin, Gtf3c6, Cnpy4, Cdc123, Zfp362, Nfatc2ip, Wdr3, Akt1s1, Qtrt2, Irgm2, Sez6l2,
Aqp1, Plekhm1, Tmem185a, Ndn, Psma2, 1810055G02Rik, Ptp4a2, Wnt5b, Foxk2, Cpeb1, Aifm1, Tent2, Ext1, Zcchc7, Prodh, Zbtb45, Camk2n2, Fjx1, Fam32a, Tmem170, Sco1, Fem1al, Ppa1, Maoa, Zfand5,
Msantd3, Ovca2, Dpysl4, Mycbp, Sppl2b, Evc, Nop2, Scamp4, Zbtb22, Apex1, Tomm6, Rars2, Mia, Rnf187, Zbtb33, Wdr43, Dgcr8, Mrm3, Memo1, Serpine2, Ap1b1, Wdr46, Ccnyl1, Arhgap24, Rbm15b,
Fxn, Xpa, H2-Q10, Scyl1, Sirpa, Pcyt2, Mocs3, Ftsj3, Acsl3, Masp1, Scly, Tyms-ps, Smim12, Wdr5, Aebp1, Eid2, Clint1, Rnf25, Zmat5, Rccd1, Ppp2r3c, Ttc17, Sdhb, Ppip5k2, Bckdk,
Ppp3cb, Fiz1, Etv6, Angel2, Ppm1l, Shmt1, Zfp512b, Top2b, Eif4g2, Tomm40, Lsm1, Bin3, Tubgcp2, Scaf4, Slc12a2, Ipo9, Tmem41b, Oaf, Rgs2, C230098O21Rik, Spopl, Fgf15, Rint1, Tbc1d16, Timm23,
Enox1, Tubb4b, Angptl2, Gtf2i, Kansl2, Fgf5, Arl1, Slc7a7, Ddx21, Noa1, Srpk1, Dnajc30, Med14, Arhgdib, Ring1, Slpi, Coa8, Pin1, Lmnb1, Meis2, Ahsa1, Akap8, Napa, Spata2, Rnaseh1,
Atp9b, Nes, Gemin5, Asb6, Fgf10, Ankrd10, Serpinf1, Snrpn, Mal2, Spring1, Ptpn9, D8Ertd738e, Luc7l3, Hgh1, Tut1, Tmem175, Taok1, Piezo2, Gpatch3, Axl, Ccdc80, 1700052K11Rik, Msto1, Etv2, Bclaf1,
Svep1, Pabir1, Ptn, Ssr3, Hmox1, St8sia3, Pcgf6, Erap1, Dus4l, Trim44, Tnfaip2, Prcd, Mmp25, Clba1, Zdhhc5, Cpe, Fastkd2, Hnrnpdl, Xpo7, Cyp1b1, Mup6, Cd109, Bend3, Rab31, Cdc23,
Dnaja1, Aoah, Uxt, Cdk7, Col6a1, Bcat2, Cdh13, Rab19, Ap4e1, Mrpl49, Enpp2, Plcl2, Dyrk1a, Nutf2, Fkbpl, Trmt61a, Prpf3, Gas2l1, Srd5a3, Atrn, Slc52a2, Slc25a17, Flywch1, Mgat2, Arhgef40,
Zfp65, Usf1, Fam53a, Zmat2, Mns1, Ei24, Dnaja2, Epor, Rmnd5a, H2-D1, Oscp1, Tuba4a, Ccs, Gsc, L2hgdh, Cpne1, Sh3pxd2b, Mtx1, Rcor2, Tmem127, Vrk1, Tbce, Dus1l, Rpl23, Rbm45,
Thrap3, Nsmaf, Dhx9, Nktr, Nod1, Ifi35, Zwint, Zfp746, Psmd7, Babam1, Diaph2, Cfap299, Il33, Rcc1, Tmem176b, 1810009A15Rik, Fbxw5, Pdlim4, Tgoln2, Csad, Eomes, Mrpl18, Tor1b, Tspan17, Pmpca,
Trmt2a, Cdk6, Zfp239, Micu2, Zfp639, Cacul1, Tma16, Eml3, Eef1akmt1, Limd2, Ppp4r1, Dpp8, Slc25a3, Dimt1, Mettl13, Ift70a1, Gmeb1, Csnk1g3, Opa3, Gdi2, Ostm1, Lhpp, Sprr2a1, Cdk14, Gxylt1,
Pop1, Mrpl16, Cherp, Fzd1, Gypc, Tceal9, Znhit2, Zmynd11, Emc1, Tgtp1, Trmt1l, Rtel1, Gna11, Slc61a1, Rxylt1, Erh, Nolc1, Ppp1r16a, Ccl7, Bzw1, Exosc2, Zfp862-ps, Noc3l, Lmo4, Rarres1,
Foxa2, Cept1, Jam3, Plscr3, Suz12, Fbln2, Mthfd2l, Krabd3, Snrk, Mrpl12, Pdzrn3, Flt3l, Rai1, Klc1, Sfxn2, Polr1e, Dctpp1, Gdap2, Lrrc45, Ddi2, Ddx51, Rrad, Pramel12, Mrps18c
